Screen: Cell-essential genes in COLO 792
Species: Homo sapiens
Database: BioGRID ORCS
Description: To identify gene hits at an FDR < 0.05, ORCS estimated FDRs for the CERES Avana dataset using customized gold-standard positive and negative sets of genes. The custom positive set included genes essential in at least 90% of cell lines in both the CERES Avana dataset (PMID:29083409) and the 10 lines included in Bertomeu et al. (PMID:29038160). The custom negative set included genes essential in zero cell lines from one of the two datasets and in <=10% of the other dataset.
Cells: COLO 792 (Melanoma Cell Line)
Setup: Timecourse, 21 Days
Phenotype: cell proliferation
Library: Avana (CRISPRn, knockout, Cas9)
Format: Pool, negative selection
Genes scored: 17670
Analysis: CERES
Hit criterion: Score.2 (FDR) < 0.05
Study: Meyers RM (2017), PMID 29083409

Hits (2146):
RAN, BUB3, PSMA3, RACK1, DPAGT1, PSMD7, KIF11, SFPQ, RPS13, CHAF1B, SS18L2, POLR2L, RRM2, PAFAH1B1, RPL37, EIF2S1, PSMD14, RPL12, CDCA8, GINS2, AIRIM, YRDC, RPL4, PSMB3, FARSB,
PSMB6, CDC45, UTP4, SARS1, ETF1, ATP6V1B2, ZPR1, SNRNP200, NUP43, MMS22L, COPB1, RPS20, PCNA, SNRPB, POLR1C, MED30, RPL9, RPL11, SOD2, YARS2, CDC123, TXNL4A, DBR1, PSMA6, ATP6V0C,
COPS5, TCP1, POLR2J, POLR3A, AARS1, NIP7, NCAPG, TIMM10, TSR1, KPNB1, ESPL1, TBC1D3C, WDR82, LUC7L3, NCBP2, CCT3, PSMA2, SF3B5, FAU, RAE1, PRELID1, MASTL, XPO1, POLR2E, WEE1,
MYC, PPWD1, RNGTT, YARS1, RPS11, DCLRE1B, DDB1, SRSF7, EEF2, SNRPF, HYOU1, RNPC3, CHEK1, CDC20, SNRPD1, PSMA5, VPS25, CDK7, RPLP0, TRMT112, VCP, PLK1, POP5, SRSF2, NUDT21,
CCT4, HNRNPK, GEMIN5, DYNLRB1, SF3A1, RPL23, FBL, LONP1, TARS1, EIF5, PSMD6, ZMAT2, H3C15, POLR3K, EIF3A, PSMB4, POLR2C, ZNHIT2, SNRPA1, MAK16, RUVBL1, CTCF, UTP15, PSMA1, WDR43,
DONSON, AFG2B, TXN, SMC2, TINF2, XRCC6, MIS18A, SNAPC1, RPL27, CENPW, SF3B4, SF3B3, RPS15A, NHLRC2, DDX56, THAP1, NUS1, BUD31, COPB2, CDC5L, INTS3, EIF2B3, ATP6V1A, MRPL21, SAE1,
RPS25, EXOSC8, POLR2A, RBM8A, RPS9, SPC24, ZBTB11, RAD21, RPS6, MARS2, ATP6V1F, SYS1, DUT, RPL10A, POLR2I, KARS1, DHX37, RPL8, HEATR1, HSPA9, SF1, RRM1, CIAO3, GUK1, PFDN2,
ATP1A1, NOP58, POLR3H, CLNS1A, NEDD1, RUVBL2, COPA, DTL, OSGEP, SOD1, LTO1, EIF3I, GSPT1, SNRPE, RPAIN, RBM22, SMU1, RBM25, DNAJC17, PPP2R1A, EIF3G, ELP5, RPL18, CDC16, ARMC7,
RPS8, ANKLE2, CDC7, LRPPRC, WDR74, TRAPPC4, POLR2B, PCF11, NUP88, IPO9, PSMA7, NACA, SUPT6H, PSMG4, PRPF19, PDCD11, UBE2M, SRP14, DHPS, ARL2, NEDD8, DAD1, CYC1, CLTC, LRR1,
RPP21, MED11, RPL18A, PRPF31, TANGO6, ELP1, NFS1, COPS6, SBNO1, WDR75, SF3A2, ACTL6A, NUP93, SDE2, RPS27A, FCF1, ALG2, DYNC1H1, XAB2, EIF3B, XRN2, MRPL10, ACTR1A, ELOB, CHAF1A,
EIF3E, NSF, LYRM4, HSPE1, SUPT5H, CYCS, MED8, CCND1, RPL13, MDN1, NDUFB6, SMC3, SAP30BP, RPLP2, RSL24D1, RPL7, CDK1, RCC1, TRNT1, RACGAP1, RPL14, CPSF1, LSM2, EIF1AD, NELFB,
MTBP, MRPL33, SRSF3, RFC2, SCAP, PSMG1, CPSF4, EMC3, INTS11, PCBP1, PRPF38B, PRPF8, TBCB, SLC7A6OS, URB1, CRCP, LETM1, RRP12, PHF5A, POLD3, RABGGTB, TRIAP1, SNU13, SNRPD2, ANAPC11,
RPL27A, CDC27, DHX33, MRPL43, NDC80, SDHD, TBC1D3H, ACTR2, GRB2, PDCD2, KIF23, ECT2, SEC13, SF3B1, CDC23, HAUS1, WBP11, PSMC3, CNOT3, WNK1, KANSL3, POLR2D, RPP30, CFAP298, PSMB5,
WDR18, KIF18A, TONSL, NCAPD3, HINFP, TERF2, MCL1, NUP133, MCM5, EXOSC4, BCL2L1, PSMD4, SNRPC, ATP6V1G1, PPP1R2, RRS1, TAF6, UBL5, TOP2A, BIRC5, CIAO1, SUPV3L1, PSMD3, NOB1, PCBP2,
TFRC, MRPL14, PDRG1, RPL31, UQCRC2, NDUFS5, NOL10, DDX10, DCTN5, PSMC6, PUF60, RPS29, HAUS5, SOX10, RPL17, GARS1, GINS3, RPS19, DDX41, SNAPC3, RPS16, PPP1R12A, DMAP1, HSPA5, HARS2,
IK, ILF2, MARS1, TPR, CIAO2B, ARCN1, SRP54, CENATAC, EIF3H, EXOSC6, ARIH1, NOP56, RARS2, TAMM41, COX17, NDUFA8, HNRNPC, ELP6, RSL1D1, RPL19, CSNK2B, CDC42, DDX49, PRPF38A, ISCA2,
PMF1, PRMT1, CPSF2, DPH3, NVL, PPA2, BUB1B, RPA1, DDX55, PPA1, YJU2, RPS3, TFAP2A, TRAPPC8, TRAPPC3, MRPS6, NOL9, UBR4, PSMB2, DTYMK, MRPL57, POLE2, PRPF6, TUBGCP2, SMC4,
SMG7, RPL24, RPS28, IARS2, GINS1, AURKB, FBXO5, MRPS21, MRPL49, MVD, FERMT2, CDT1, ERH, MIS18BP1, SAP18, CHMP6, LSM7, GPN1, NOP16, POLE, ATP2A2, THAP11, SLC39A7, SF3A3, PAK1IP1,
TNPO3, RFC3, RPP40, SPOUT1, GGPS1, TRAPPC1, BOP1, DHDDS, EIF6, UTP20, THOC3, IMP3, TUT1, RBM39, ECD, RPL7A, SEC61A1, COPS8, MED17, CKAP5, MRGBP, EIF4A3, COA7, RPL32, NDUFAF7,
TAF1C, GLRX5, INTS9, ATP6V0B, RPL5, H3C13, PMPCB, MRPS11, NIFK, PABPN1, CSTF1, POLR3B, EIF3CL, CHMP2A, NXF1, TAF5, ATP5ME, EEF1A1, GRPEL1, GPN2, XPO5, PAM16, RBBP5, CHERP, WARS1,
SNRNP25, SASS6, MCM7, SMG1, ORC6, RPS14, MMS19, UFD1, NARS1, BUD13, USP5, MTOR, MTREX, TOMM22, RPAP1, TBCC, EIF2B2, H2BC11, BUD23, KRR1, PELP1, BMS1, SRCAP, RNMT, NOP2,
PSMC5, NAE1, QARS1, SNW1, U2AF2, MRPS23, MSTO1, DYNC1I2, DDX47, CNIH4, GTF2B, SSU72, VMA22, RPS3A, BRF2, NDUFB10, MDM2, ST20-MTHFS, EP400, CEP43, TMED7, NUP205, CRKL, CCNA2, RABGGTA,
ILF3, EIF3D, UPF2, MVK, COPS2, SF3B2, HIRA, COPS4, RRN3, CENPN, PMPCA, GTF2A2, EARS2, CCNH, RPL36, MRPL18, PWP2, MRPL9, BRIX1, SCFD1, NUTF2, CENPK, CDK9, CTU2, PRIM1,
MTPAP, GPS1, CSE1L, ALG1, CHMP4B, PABPC1, NELFA, TOMM40, LSM8, SNRNP70, WDR5, INTS5, ISCU, RPS24, CCT2, EPRS1, ESF1, PSMD1, NUP85, MTG2, NOL6, U2SURP, PDAP1, MRPL39, CARS1,
VPS4B, BRD4, PAXBP1, GRWD1, DDX24, SLU7, USP36, EMC7, PRORP, SMNDC1, POLR1A, NDUFA11, UBTF, IPO13, ZMYND8, NCBP1, AHCTF1, MRPL15, ACTR6, ANAPC2, TUBG1, COPG1, DERL2, SNRNP27, HNRNPM,
WDHD1, WDR7, HDAC3, MRPL16, SNAPC5, NMD3, SSRP1, PRPF40A, NUP153, PTK2, RPL23A, ACTR8, SRBD1, SENP6, NDUFB8, WDR12, RPA2, TARS2, PRMT5, RMP64, PRPF3, VARS1, ARGLU1, PHB2, RPS17,
SMG6, RBBP6, U2AF1, SNAPC2, PAF1, DHX8, IARS1, RIOK2, GTPBP4, MPHOSPH10, PSMG2, RTCB, DDX46, NCAPG2, PPP2CA, GBF1, CRNKL1, NUP160, C19orf53, UBA2, COPS3, CWC22, DARS1, ISY1, MRPL4,
DHX15, IPO5, TFB2M, GTF3C6, SON, MED6, MARCHF5, PSMA4, RPA3, RPS5, THG1L, CHD4, ZNF830, ELP3, SPC25, RPL3, ATP5F1B, AURKA, NUP62, EEF1G, WDR77, DCTN6, GNAI2, INCENP, ALG11,
HSPD1, MRPL13, MED22, RPS12, MOCS3, GPN3, AP2M1, NPAT, PNPT1, ANAPC4, PSMD13, THOC7, ELAC2, NOC3L, EXOSC10, POLD1, KCMF1, RPS15, MRPL12, SNRPG, AARS2, EMC1, MCM2, MRPL41, UBC,
DNAJC13, ACIN1, TERF1, INTS8, MITF, PDE12, SEH1L, NUP155, NDOR1, CPSF3, CFL1, RBBP8, NDUFC2, AQR, PSMG3, VPS33A, MRPL17, KIN, METTL1, PDCD6IP, SMN2, CHCHD4, PPP4C, RPS23, HARS1,
METTL16, TXNRD1, VPS13D, MYBBP1A, CMPK1, ZCRB1, PPIH, LSG1, INTS7, PCID2, WDR55, BRF1, SBDS, RBBP4, AK6, MAT2A, QRSL1, SDHB, NAA50, TPX2, RPN1, NUDC, TAF7, RPS18, NOC4L,
MAD2L2, NPLOC4, HAUS6, AFG3L2, SARS2, LARS1, ATP5F1D, SRSF11, COX15, POLR2K, TTC1, NDUFAF3, POLR2G, DNM1L, TARDBP, EEF2KMT, RBM19, CENPT, GINS4, PRC1, COQ4, UTP3, NDUFA6, FAF2, NRDE2,
NCAPH2, DENR, MRPL53, TTI1, TRRAP, CLP1, DCTN2, MRPS5, UQCRFS1, COPZ1, CNOT1, MRM2, CIAPIN1, PDSS2, FNTB, INTS4, POLR1F, MED1, MTMR6, ZEB2, CHTF8, PSMD2, TTI2, CDIPT, NDUFAB1,
PYROXD1, NOP10, MRTO4, PSMC2, PAGR1, PPAN, PTCD3, GNL2, KRI1, CDC37, SHQ1, NOP14, DDOST, KTI12, PPP1R11, JAZF1, AP2S1, OIP5, SYMPK, XRCC5, PLK4, EMC4, TRAPPC11, NLE1, FOXD4,
DDX21, CUL1, TICRR, ZC3H18, TUBGCP5, FAM86B1, NFYC, RPL6, CDK11A, MTRF1L, MRPL32, NDC1, UBE2I, ATP6V1E1, NUP107, ATP5F1E, SRRT, OR4F4, POLR1B, PSMB1, RBM48, SYF2, FMC1-LUC7L2, POLR3E, POLR3F,
RNPS1, AKIRIN2, MICOS10, TUBGCP4, NDUFB9, XRCC3, MED26, TTC27, FBXW11, AGAP6, ATL2, DNM2, GTF3A, FIP1L1, IMP4, GLRX3, CDAN1, COG3, VPS51, KDM2A, SRFBP1, TELO2, PPP2R2A, TSPYL5, SAMM50,
WDR3, MRPS22, LENG8, RANBP2, EIF3F, PET117, UBA3, NOTCH2NLA, EIF2B1, MRPS34, HYPK, TAF8, NUF2, SART3, MCM3AP, POLR2H, CHCHD1, NUP98, TRAIP, YKT6, YPEL5, RFC5, NBPF11, PMVK, THOC1,
PARS2, PSTK, MAFF, LARS2, EBNA1BP2, MRPS12, COX4I1, COX7C, KAT5, DDX54, NCAPD2, STIL, CFDP1, HAMP, MNAT1, WDR26, HMGCS1, PRELID3B, TRPM7, IPO7, EIF3M, NDUFA2, NDUFAF1, TOP1, GEMIN4,
PGM3, NDUFS8, MCMBP, DDX42, HNRNPU, PPP6C, COQ7, ANAPC1, ZNF207, MFAP1, PPP1R8, RBM17, MRPL28, COASY, CHMP3, GMPPB, TMA16, CCDC86, BPTF, METTL3, YEATS4, RPL35, INTS1, GAPDH, MRPS16,
IRF4, SNUPN, PTPN11, URI1, TIMELESS, RPL15, TSG101, STRAP, RAD9A, PSMD12, RFT1, RPAP2, H2BC13, NDUFB3, POLR1E, TRAPPC5, SCYL1, FARS2, DDX18, SRP19, RPN2, SERBP1, HSD17B12, EP300, NUP42,
SRP72, MRPS14, KATNB1, SETD1A, GTF2E1, NHP2, TFAM, DNAJC9, SUPT16H, AMD1, AFG2A, ZBTB17, SGF29, MIPEP, TUBGCP3, EIF2B5, DDX59, HAUS3, TOMM20, SNRNP35, CACTIN, NDUFB4, DCTN3, MRPL20, EIF5A,
CCT8, VIRMA, CTDP1, RGPD6, ATP5F1C, PKM, WDR25, UPF1, NRF1, PGS1, ATP5MF, TOP3A, DSN1, NDUFS1, FEN1, HSPE1-MOB4, CAPZB, NBAS, POLD2, TBCD, CDCA3, CEP131, H2AC20, MRPL38, NDUFS2,
EMC6, TUBE1, REV3L, CCAR1, SLX9, GATAD2A, RPS2, GCN1, H2AC12, NSMCE1, CMTR1, CCNL1, GFM1, GFER, CCT5, MRPL50, RPL26, UQCRB, MRPL2, CSNK1A1, ADSL, BRCA1, RAD51, DDX51, NAPA,
TWNK, PREB, RBM28, MRPS18B, TMEM258, COX6C, ATXN7L3, BANF1, H2BC4, BANP, BAP1, ZC3H8, NFYB, ZNG1B, ERCC2, TPT1, ZMAT5, EXOSC1, MRPL1, SLC7A5, CENPA, ITGAV, NKAPD1, GLE1, STX18,
CCDC174, TIMM13, KANSL2, TOE1, NAA15, NAT10, POLG, DNAJC11, NUBP1, NR2C2AP, TUBB, EFTUD2, MRPL34, NSMCE3, MRPS9, SRSF1, RIOK1, ANKRD20A2P, ABCE1, RCL1, ANAPC5, MED19, TRA2B, SRP9, MRPS31,
VARS2, POC1A, CCT6A, VPS28, SLC35B1, EIF4A1, SRRM1, GMPS, MED9, SUMO2, RPL38, FXN, CYB5B, PHB1, SCD, RRP15, VMA12, MRPL36, TICAM2, ELP2, SNRPD3, MRPS28, NMT1, UBR5, FOXRED1,
FIG4, MRPS26, METTL17, BCS1L, ZNF559, THAP12, MBTPS1, ESS2, TGFBR1, UQCRQ, SDHA, CDK2, EWSR1, NIPBL, TRIT1, DDX6, RPF2, NUP214, COPE, BCLAF1, RBM14, NDUFAF8, EXOSC2, EIF2S2, EIF2B4,
DDX5, DR1, OR4F21, PPIL4, ROMO1, GEMIN6, DIS3, PFDN6, MRPS7, ACTR10, PPP1R15B, EMC2, SIN3A, SMG5, SPCS3, FASTKD5, INTS12, POLR3C, SACM1L, UQCRC1, DNAAF10, KPNA2, NOL7, CSTF3, ACTR5,
URM1, UTP23, MED29, CFAP20, CDC40, CEBPZ, MRPL23, SDHC, DARS2, PTPA, CHORDC1, NOM1, KAT8, KEAP1, IPO11, PTPMT1, SUGT1, H2AZ1, INO80, POLR1H, EXOSC7, PRDM10, LTV1, NRBP1, RPUSD4,
TBCA, GATC, SNIP1, POTEG, MCM4, TBCE, H2AC4, PPP1R7, KRTAP4-2, RTF1, NPIPA1, FAM25G, KNL1, NDUFV2, SMARCB1, MRPS24, PSME1, POLG2, PGD, YAE1, RPL34, MCM3, SEPHS2, RPL28, FARSA,
USP7, ACD, RPS7, SAP130, USPL1, LCE1C, STX5, ZBTB35, RIC1, DDX20, CDCA5, KRABD5, HJURP, COX5A, TOPBP1, PNN, PES1, RTRAF, CFAP410, PIAS1, SPATA31A6, SPCS2, EXOC3, ZNHIT3, MED28,
CLCC1, ALG14, WDR70, RPL30, EXOSC3, NCAPH, COA6, SETDB1, MPHOSPH6, TEX10, POP1, NOP53, BORA, VDAC2, EIF1, PIK3C3, HAPSTR1, PRPF4, KLC2, GNL3, MAU2, PSMC1, PAXIP1, DICER1, LIAS,
OXSM, ZWINT, YBX1, ADAT2, NAA25, NDUFC1, ZNF277, NAF1, SRPRA, COG8, RFK, METTL14, COX11, KMT2D, COX5B, LSM6, MRPL37, MCM6, MRPL40, SRPRB, NUBP2, RCC1L, NAA35, NOL8, SEC61B,
PI4KA, PYM1, POLA2, TTF2, TP53RK, RPP14, REXO2, TGS1, VPS18, CPSF6, EXOSC5, VPS41, OTOP1, TIMM22, PSMC4, ISG20L2, EIF4E, KRAS, SPDL1, NDUFA10, PSPC1, RPE, RMI1, RAD51D, DNAJC8,
VMP1, GTF2F2, ATR, TBL3, CHMP1A, CFD, TAF10, TAF2, ITGB5, SUCO, MED24, RAC1, RANGAP1, MRPS18A, MRPL35, RPAP3, POLR2F, TLN1, LSM4, PWP1, OGDH, RPLP1, PPP1R10, EIF3L, ASF1B,
BHLHE41, STRN, NSA2, VPS72, MRPL27, DDX28, PLA2G10, CNOT2, TSEN2, URB2, NOL12, ANKRD49, PFDN1, SP1, SOS1, RBMXL1, CRLS1, EPN3, TFIP11, ILK, DDX23, PXN, YY1, MRPL58, NUP35,
VHL, DLD, RUMY2, GTF3C1, RANBP1, MED23, ORC1, PPIA, WDR48, MED18, SHOC2, ARPC3, CCNB1, MRPS25, TXNL4B, PSMD11, CARM1, COG4, KRTAP5-7, KIF14, USF2, WDR46, UTP18, SFSWAP, ALDOA,
MED4, GADD45GIP1, 729574, PPIL2, TEDC1, PHAX, ZNF492, ABCF1, TEDC2, TTK, RNF168, ELOA, CCNK, SART1, NDUFAF4, MEAF6, SLC25A26, COX18, CHMP7, SMARCA5, PPP2R3C, MRPL55, BRCA2, ZNHIT6, GTF3C2,
GFPT1, XRN1, OR11H1, HOXC10, SNRNP40, NDUFB5, GGTLC2, NUCLEOLIN, AATF, HNRNPR, NSUN4, EIF4G1, GAR1, H3-3A, ERAL1, ZFP69B, AGAP5, TSEN54, CWF19L2, DNAJA3, TCOF1, SKIC8, DDX27, SARNP, DCTN4,
GET3, ATP6V1D, SEPHS1, PLRG1, AASDHPPT, DSCC1, COG2, POLR3D, CDK4, RPSA, CDC73, ATP6V1C1, RHOQ, MRPS35, HEATR3, CFLAR, CARS2, IFITM3, THOC5, MYO1H, ELL, RRP1, SSBP1, FGF10, RICTOR,
USP10, PDCL, TMX2, CENPC, BRD8, UFL1, COQ2, SEC63, NDUFA9, SURF6, PSMB7, MLST8, ARFRP1, SRRM2, VRK1, LSM11, ANLN, FRG2, RNF14, RPL41, TMEM201, BYSL, COX10, RMND1, MTERF3,
H2BC14, PTP4A1, KANSL1, DDX1, DLG1, NOPCHAP1, DNTTIP2, HNRNPL, NFRKB, TPI1, RRP7A, SEC61G, RNF25, PPARGC1B, TAF6L, C1QBP, UCHL5, NBPF3, ARPC4, DDX19A, ASB4, GTF2A1, H2AC8, RB1CC1, RGP1,
GOSR2, DDI2, SRF, MRPL54, CDC6, AHCY, RBM42, MRPL46, CCP110, TUBB8, POT1, LINC03124, TMED2, MANF, TFB1M, CEP192, SCO1, DOLK, ZNG1C, FLOT1, OXA1L, GTF3C5, AHCYL1, NCOA4, NBPF15,
PELO, BARD1, UBE2O, SPRTN, BUB1, GTF2H1, HSCB, NOP9, GCSH, SEM1, GTF2H4, MFN2, LIPT1, MRPL22, SKP1, HMGCR, NOLC1, VPS54, FDXR, MED7, HAUS4, WARS2, TIMM44, PIK3R4, TRMT5,
RPTOR, UBA5, PKMYT1, KLHL11, SEC16A, HAUS8, TRIM49C, ZFR, ING3, ELOA3BP, NUDCD3, PDPK1, DCPS, ANAPC13, HSP90B1, SP2, SCAF1, LSM12, SNF8, TMEM242, ETFB, CTU1, BDP1, TAF12, UROD,
ABCG1, RPF1, FAM32A, MTG1, SRP68, CRTC3, UFM1, NUDT4, LSM3, COG7, SIGLEC14, NASP, RPL13A, H3C1, VPS35, POGZ, ATP5PO, UBA52, SKP2, AAMP, TSLIG3B, GJA3, RPL37A, RBAK-RBAKDN, RPS19BP1,
SOX9, SMC5, NUCB1, IBA57, GEMIN7, EPC2, HMGN2, WDR83OS, RPUSD3, DYNLL1, ZSCAN20, TRIM48, NUP54, UTP11, MRPL51, ZFP90, ATP5MG, RSRC2, NAA30, OR4N2, SDC1, EIF4B, GNB1L, ACLY, RCOR1,
SF3B6, IRS2, NUP37, TSEN34, LST1, WDR1, SMARCA4, UBAP2L, MRPL24, PSME3, MRPL19, TYRO3, COA5, GTF3C3, DLG5, UBE2Z, NF2, CUL2, H2BC3, FIS1, MRM3, GABPA, OR1J1, PDCD6, HSF1,
BCL2L2, H2AX, ZNF574, GMNN, SPTSSA, RPL17-C18orf32, INO80B, XPOT, CLCN7, UBE2G2, SSB, PNISR, WSB2, NDUFA5, ZNF687, TIMM23, CBX1, NOL11, XRCC2, TBP, H3-3B, ATP6V1H, FDX1, MTERF4, PPIE,
TUBA1C, NDUFB7, UQCRH, CAND1, HS6ST1, TSFM, TLK2, YJU2B, TAPT1, TIMM9, DHX16, TAF1B, DDA1, TIMM29, TPP2, GTF2H2C, UBE2L3, EXOC1, H1-4, MAD2L1, NSL1, MRPL3, GOLGA6B, CWC27, RAF1,
DPH1, ZNF254, PC, METAP2, ZNF335, TAF5L, EXOC5, EXOC8, RAD17, STIMATE-MUSTN1, ICE1, INTS6, CENPH, ARRB1, CAPRIN1, SSBP3, MTRNR2L8, MTRFR, ABCB10, RBM23, TUBB3, CCDC59, EDC4, COQ5, RANBP3,
TUBGCP6, MST1, PPRC1, ARGFX, BNIP1, CTNNBL1, COXFA4, NDUFS3, GET1, STON1-GTF2A1L, H2BC6, CXXC1, ALG1L1P, EML2-AS1, INTS10, EEF1B2, CLASRP, SNAPC4, POLRMT, UBE2H, NEDD9, CUL3, UBE4B, GTF3C4, DDX19B,
SPNS1, WTAP, MYB, OPA1, TBC1D3B, TNNT2, CTR9, PTCD1, PYURF, AURKAIP1, MBNL1, CAMLG, DAP3, GTF2H3, FCHO2, PRKRIP1, MRE11, MZT1, C9orf78, ST20, TADA2A, VPS29, FANCM, MRPL45, POU5F1B,
PNO1, RPL36AL, SMG8, PRRC2A, TIPRL, GATB, PSENEN, NELFE, ZW10, PPM1E, FCGR1BP, GTF2E2, LLPH, SMC6, TSC22D2, FITM1, SRSF6, NOS1AP, YTHDC1, ANKRD11, KNTC1, EIF4G2, GALP, WDR33, PALB2,
TRMT6, NUBPL, ZNF442, OR2T3, LIN52, CNEP1R1, IFITM2, EXOSC9, C16orf86, MRPL44, GOLGA6L1, OR4K1, RPRD1A, DPPA5, ATP6V0D1, CDYL, EXOC4, SPRR2G, APC, CPNE7, CDC26, FAAP20, KDM4A, VAC14, BACC1,
PCDHA4, PPY, PGAM1, ATP5PB, PRKAR2A, RPL29, PNKP, C19orf25, H2AC6, STRIP1, DPH2, ZNF816-ZNF321P, PDE4DIP, PRODH2, STT3B, ACAD9, ZMPSTE24, GSTT2B, HOXD13, ELOF1, TIMMDC1, SLC25A28, SRSF10, ZNF593, MRPL48,
API5, TTC4, VCPIP1, GOLGA6L10, KDM8, LAMTOR4, DCTN1, ATF4, COG1, NISCH, RPIA, STAT5A, TBL1XR1, SCGB1D1, INS, PSMD8, SDAD1, PRKRA, OR2M3, AQP7, DIDO1, ATRIP, NACC2, SDHAF2, ERCC4,
NAA40, RTTN, NPIPB5, TMEM208, CASC3, MKRN1, RAD51C, SINHCAF, VPS26A, NGLY1, DHX9, HNRNPF, ATP5F1A, NGRN, SLC25A3, DHX38, UQCC2, CHKA, MTMR9, ZNF367, DDX11, KAT7, NUP50, KRTAP9-4, TAF1D,
MRPL47, TRAPPC2L, PRAMEF6, FDPS, CENPE, MRPS10, MICOS13, DMAC1, ZNF317, YEATS2, ZC3H10, OR1D2, LAMTOR2, VDAC1, COX16, TMED8, SUDS3, ABHD11, C1D, TFPT, NDUFAF5, TRMT10C, TRIM37, NDUFAF6, TMSB10,
LIMS1, CDC42SE1, LCMT1, CEP152, MIS12, DOLPP1, DLST, ERCC3, PPP1CB, NPM1, JTB, ITGB7, CENPP, E2F3, INTS2, KCNA10, TM7SF2, TFDP1, GPATCH1, MUS81, CHD1, BCAR1, ENSA, H2BC10, CHTF18,
SLC25A10, RPP38, OSTC, RBX1, TPBGL, C1orf74, OLFML3, DHX36, RTF2, METAP1, ZNF676, KMT2B, MRPS18C, GAB2, RPS21, MRPS15, PI4KB, GRSF1, FNBP4, GPR17, SLBP, CAP1, ADRM1, GOLGA8K, DEK,
SUGP1, NXT1, LRRC37A3, RBIS, UNC45A, COA3, LIPT2, SGO1, FNTA, MYO9B, STARD7, CHMP5, NCKAP1, MT2A, OSBP, PPP1CA, H2BC18, H2BC15, HLA-C, SLC30A9, ZNF407, RPL7L1, USP35, RIC8A, TUBA1B,
PALM2AKAP2, BORCS8, LOC7795, MINDY1, HOXC4, CNN2, LINC02875, WHAMM, ARF4, BTAF1, GOLGA6A, RARS1, PEF1, NPIPA5, PSMD9, PDCD7, SNX32, CIT, PFDN4, DRAP1, MALSU1, COX19, KRT10, SETD5, WWTR1,
MAEA, WASHC3, QRICH1, ZBTB7A, E4F1, RFC4, BHLHA15, PDCD5, USP19, ZFP69, RPS27, COX6B1, NUMA1, NBEAL1, SEC62, ALYREF, PSMF1, CPEB1, FANCA, ZNF468, ADNP, ZNF763, BECN1, DPY19L2, CLSPN,
BRIP1, DDX52, CHTOP, BORCS5, FAM133B, TPRKB, C17orf58, PPP6R3, TADA1, MICALL1, SREK1, VEZT, UBE2D3, ZNF143, NARS2, MSL1, PCM1, CCNL2, SEPSECS, SP3, OGFOD1, ADAR, ICMT, RAB6A, ZNF506,
CDK6, HSPA14, MRPS27, FBLIM1, PSME2, TRIOBP, MCTP1, DIMT1, RNF20, NDUFS7, OR2T29, POP7, AKR7A3, PRPF39, SRSF9, OR2T5, LEO1, MRPS30, SYT15, CHCHD2, DMRTA2
